GSE137325 3 V 0 COPANLISIB HUMAN
Homo sapiens, Enrichr library RummaGEO DrugPerturbations 2025

Study: GSE137325
Set type: genes differentially expressed after treatment with a drug or compound
Resource: https://rummageo.com/

Up-regulated or higher (852):
TCAF2, PNKD, RNF168, HSPBAP1, NLRP4, TPRG1L, YPEL2, PPM1K, GATAD1, ZMYM3, NDUFB5, TSC22D3, LYSMD2, SCARB2, PRORP, GBP2, PARP4, YBEY, N4BP2, TGIF1, SMIM14, PHC3, IGF1R, WDR19, PDCD1LG2,
PLEKHA5, YPEL3, TRIM69, PAIP2B, TMEM245, SAMTOR, PTPRC, LILRA1, C12orf42, CCDC32, TNFSF10, ARHGEF9, PIAS1, AASS, DAPP1, ATP10D, ANKRA2, SMARCC2, FAABTP, OR2T10, KCNH8, BAZ2B, LRRFIP2, DAAM1, PDE4B,
TMEM242, ZBED11, ZFHX4, CD84, POLR1A, MAPRE2, ZFYVE1, FAM111A, FSIP2, THEMIS, THYN1, AUTS2, SLC35E3, ZNF652, MAT2B, PPP3CA, SYT17, TOX, ZC3H12D, LRIG3, CASTOR2, FANCI, ZNF75D, STK38, ST3GAL1,
CADPS2, BMF, PCDHGA2, KLF12, ACACB, PPP1R3E, SH3BP5, VWA8, CHRNA6, STAT2, NIPAL3, TNFRSF11A, DAND5, POLI, SLC60A1, HMGB1, R3HDM2, DENND5B, OARD1, IPCEF1, ST8SIA4, KLHL24, GHR, ADD3, ANO3,
PEDS1, HEATR5B, NUDT6, TIA1, CPT2, KL, ANKRD44, WASHC2A, RGS9BP, USP28, GPR15, ARL11, TDRD12, ACKR3, IFT80, F8, SAMD12, EFNA5, NBAS, PAX8, IL10RB, EXTL2, CD86, IL15, EDA2R,
DDX60, NREP, STAT1, CD200R1, GBA1, PCDH18, HSPA1L, CRTAC1, WWC3, TMC4, TBC1D2B, TCEANC2, LHFPL2, CNNM3, SYNE2, BDH2, FCHSD2, ADAM23, MOXD1, KLF13, MGME1, FCGR2B, SPC24, ARHGAP24, AK9,
INPP5B, ZNF33B, TXNDC11, TMSB10, MINDY2, POTEC, PRKAB2, SLC12A8, PARN, AGO4, CXXC4, ZNF827, DORIP1, IL13RA1, ARHGAP18, LPIN1, XAF1, PIN4, PHF21A, ARID1B, WWTR1, ZNF546, EIF4E3, CNNM4, ASXL1,
HEXIM1, FLII, UBE4B, EVI2B, SLITRK1, TXNIP, MMS22L, PCDHGA1, PRRX1, ETS1, CCDC117, MAST4, FAM228B, STBD1, PTPRA, TRIM25, SORL1, RTKN2, SYK, ENC1, PCMTD2, LONP1, IFT81, SMIM3, PALM2AKAP2,
GLG1, JADE1, RMI2, KCNE4, ACADM, ADHFE1, SP100, AMPD3, TLE1, SEMA3A, SCPEP1, FCGR2C, CDKN1B, CAMK2G, MYL12BP2, TTC21A, RNF24, GIMAP8, BCL11B, RBM43, CYP2U1, PITPNC1, ITM2B, LPP, SELPLG,
NUAK2, VNN2, FSBP, WDSUB1, PHF7, SAMD9, CRTAP, SPG11, WASHC3, CASP8, DSN1, ADGRA3, MRE11, DNAI4, EPSTI1, FLT3, TP63, ASB8, FCGR2A, APOBEC3B, IQCK, TRAM2, KCNA3, GBP6, GRAP2,
PIK3R5, PCMTD1, EPDR1, KDM3B, CDC42EP4, CCDC110, PDE4D, ZNF217, CCNDBP1, WASHC2C, RFFL, RBL2, RNF19B, SEPTIN4, ARHGAP20, ADCY9, GRAMD1C, BTN3A1, STYXL2, ZNF107, DCP2, HOXB4, IRF1, SRGAP2, ZNF462,
PRDM1, NHLRC3, DDR2, IQGAP3, SESN1, ZFP62, ALPK1, TP53INP1, CCDC121, CCDC112, RASGRP3, NCALD, EOGT, CHST2, ZDBF2, ZBED8, LMBRD1, LRCH3, WASF1, GAB3, KCNJ5, WASF2, P2RX7, RFX3, GPRIN3,
MUSTN1, RHOBTB1, FAM110B, KCTD7, RCSD1, ZNF101, MAPK10, SNX25, AMY2B, ZNF445, NIPSNAP3B, ETV1, ZNF521, DHRS9, ZNF821, RMDN1, BRD8, ARL6IP5, SLC46A3, ANTXR2, ZNF396, LRRC37B, TCAF1, RNF152, FOXO4,
MCUB, PCYOX1, PLCL2, ZC3H6, CTSS, ARSK, TJP2, CAMK4, SIDT1, SAMD9L, CASP6, FAM117A, STRADB, PIK3CG, ELMO1, PTP4A2, ZNF563, GBP4, ZSCAN20, CBX5, PLAC8, RNF170, COX15, SOX4, MLKL,
SLAMF6, TMEM268, PLXNC1, SESN3, TMX4, IFIT1, GBP5, TBC1D8, ARID3B, ELAPOR2, STAM2, GIT2, EBF1, ADAM12, SPATS2, APAF1, NCAPD2, C3orf62, MGAT4A, SMARCAL1, CFAP57, B4GALT6, C5orf34, RBM4B, ATM,
PAPSS1, TLR6, MBOAT1, CXCR4, NATD1, CCNG2, ZNF730, EYA1, SLC25A30, RPRD2, DRC4, PABIR3, SSH2, OGA, FBXO8, MKRN1, FRRS1, PNRC1, MAP2K5, ANKRD37, SEMA3E, NSUN7, TACR1, SLC10A6, CALCOCO1,
FKBP15, JAK2, MAP3K1, TMEM116, HSD17B11, CTSO, DAPK2, C14orf93, GLYAT, KAT6B, ZKSCAN3, JCHAIN, EHHADH, TRIM6-TRIM34, PIK3IP1, RICTOR, MBNL2, OSBPL10, OCLN, CDHR3, ZNF311, LAMP5, BMP4, SRGAP2B, NIBAN1,
DCAF6, ZNF253, ANKRD26, KIF13A, HPS3, PKIG, TMEM156, SEPTIN6, BPNT1, GABRR2, RRM2B, TTC9C, GIMAP4, TRIM51, DNAJC13, SEPSECS, ATOSA, VIPAS39, TMEM169, TRAF3IP3, TAF8, AKAP13, PLEKHM3, DMXL1, CCPG1,
AMOT, TRERF1, DHX8, IKZF2, UBR2, MMP12, KIZ, BTBD8, CLASP1, KIAA0040, MANBA, KATNAL1, ZSCAN26, RAB37, ZMAT1, SEMA4B, ATP2B4, WIPF1, MOB1A, LAIR1, DRC9, VANGL1, SLC1A4, KIFAP3, RPS6KA5,
TMT1A, SLC44A1, PIGC, UBE2H, EFHC1, ATG14, TDRD7, TPBG, TBC1D9, BLNK, RTP4, GLT8D2, VEZF1, LRRC63, ARHGEF39, DUSP19, ODF2L, MOAP1, ERCC6, TTLL1, CTDSP2, MTA3, PRIMPOL, HNF4G, ZMYND8,
RNASEH2B, BCOR, LRRC8C, TMOD2, NCKAP1L, FRMD4B, POC1B, NMRK1, PHKB, ARL6IP6, DSTYK, PKN1, ZMAT3, PIGV, GVQW3, KBTBD7, IRF4, ZNF175, CREB3L4, TCF7L2, SHTN1, GCSAM, PIM2, FGD4, TRPS1,
CREBRF, MTM1, IFTAP, DQX1, IRAK3, GSTCD, RAB11FIP4, APBB1IP, AP5M1, FAM178B, CENPC, TRIM38, IFI16, SLC22A23, RNF144A, USP6NL, DNMBP, LYPD6B, PPP1R3B, UNC13C, HSDL2, GNG2, TUT7, RCAN3, COQ8A,
LYPLAL1, DCAF8, ZNF33A, TSPAN14, ZNF248, MYLK3, MBOAT2, SNX1, RTTN, DCLRE1C, MARF1, HERPUD2, AIDA, DRC7, CR1, BBOF1, SV2B, VPS33A, ZNF606, BROX, SH3PXD2A, MAPK14, IFNAR2, WDR31, IGFL4,
C11orf65, PKIA, TRMT1L, MGST3, MSH3, TLR10, SKIDA1, ATXN7L1, KCNN2, GANC, RHOH, OSBPL9, PDGFC, PTPN3, PHACTR4, TXLNB, DPYSL2, TASL, ZYG11B, MIS18BP1, HOXB7, GPR174, ZNF32, SYCP2, S1PR1,
TNRC6B, ZBTB37, TSHZ1, PPP2R5D, AHNAK, HGSNAT, PIGU, APOBEC3C, RAB3D, KRABD2, VAV3, UBR7, VPS26B, CBR4, MAP3K5, CDC42SE2, ALDH1A1, SLFN13, CD96, SOS2, SETBP1, NCOA3, TCTN2, FAM13A, DDB2,
DNAJC28, APH1B, LEPROT, STARD5, SERTAD2, PPP1R2, KBTBD3, CXCL10, CCT6B, ZNF608, PMP2, LRRK2, BTG1, ACP6, NOD1, WHRN, PLEKHA2, CEP19, GIMAP2, BTN3A2, SLX4IP, DCK, ZC3HAV1, BCAS1, SLCO5A1,
CRYZ, RUBCNL, PLAG1, S100PBP, HNRNPUL2, TRIQK, NXT2, FAM149B1, BSDC1, AICDA, IQCN, HBP1, MAGEF1, YIPF4, GPX7, C6orf163, AFF1, CASP10, IFIT3, TMTC1, CMTM6, F11R, ACSM3, LANCL1, SLC22A15,
ZC2HC1A, FBXL5, MCL1, DOCK10, PEX19, BTN3A3, AP3B1, AIM2, PYM1, JAKMIP2, KNTC1, TNNI3, TCF19, NMT2, SLC2A12, ZNF367, GKAP1, ATP6V1G2, HECW2, SEC11C, GDE1, RETREG3, CDK19, KCNMB4, TTC33,
ING4, PTPN18, SLC25A27, SERPINI1, OSGEPL1, SMARCA2, EZH1, ETV6, DMXL2, TRANK1, TLCD5, TMEM131, ANKRD36, SNX30, CD33, KAT2B, IL10RA, RALB, SLX4, KYNU, MBNL1, CPNE3, RB1, AK3, TTC21B,
IL7, FAM161A, BLK, ENAM, CASP4, PIEZO2, CD244, CILK1, ATPAF1, MFSD11, SLC35E2B, SNX29, INKA2, TRIM2, LETMD1, PCSK6, IFT38, NDUFAF6, DHTKD1, DOCK8, GPR155, MTNR1A, IGBP1, ITPR2, CYTH1,
DHDDS, PPP2R5A, STIM2, IFIT2, ARHGEF3, EME1, ALAD, LAMA4, MRTFB, SCYL3, TRIM5, DIPK2A, FBXL20, F2R, RASSF6, RGS20, LIN52, PTGR3, HERC5, SLC26A9, TMEM254, IFI44L, CAV1, SLC28A3, MADD,
KANTR, SLC29A3, ZNF345, ARHGAP9, ARHGAP44, EIF2AK2, ARID5B, LTA4H, PARP9, TMEM131L, ADAM19, SMAD3, PTPN13, TNIK, SUGT1, GUCY1A1, SMIM29, ISCU, SLFN5, HACD4, ATL1, DRAM2, C2orf68, SLC1A1, TFDP2,
CYSLTR1, VCAM1, FAM174B, CXCL9, ZNF425, EFCAB12, CARD8, TTC32, FCRLA, CEP41, DIS3L, RIPOR2, SLC35D2, C12orf76, EEPD1, HECA, HOXB3, ATP6V1A, IRF2, MEGF11, HLTF, FAM167A, HHEX, GPA33, HELLS,
RAB29, KLHL2, CHMP1B, SESTD1, BRI3BP, CACNA2D1, MARCHF8, BBS4, CFLAR, SEC14L1, SNTB1, CEP120, MTERF2, MACF1, KIAA0586, STARD9, GIMAP6, KANSL3, TTC39C, C5, TBC1D26, ILDR1, DZIP3, SS18, NBR1,
TMOD1, ELL3

Down-regulated or lower (1532):
AARS1, AATF, ABCC1, ABCE1, ABCF1, ABCF2, ABCF2-H2BK1, ABHD6, ABL1, ABL2, ABTB2, ACACA, ACLY, ACOT9, ACOX3, ACP4, ACSL1, ACSL4, ACTG1, ACTN1, ACTN4, ACTR3B, ACTR5, ADAM15, ADAMTS18,
ADARB1, ADAT2, ADCY8, ADGRE2, ADGRE5, ADIPOR2, ADM2, ADM5, ADNP2, ADPRS, ADRA2A, ADRA2B, ADRM1, ADSL, AEBP1, AEBP2, AEN, AFG2B, AFG3L2, AFMID, AGAP3, AGFG1, AHI1, AHNAK2, AIMP2,
AIRIM, AK8, AKAP1, AKAP17A, AKAP8, AKIRIN1, AKT1S1, ALDH18A1, ALDH1B1, ALKBH2, ALYREF, AMER1, AMOTL1, AMPD2, ANAPC7, ANKLE1, ANKLE2, ANKRD13B, ANKRD33B, ANKRD46, AOC2, AOC3, AP3D1, AP3M2, APLP2,
APOBEC3G, ARF4, ARF6, ARFGAP1, ARFGAP3, ARFIP2, ARHGDIA, ARID3A, ARIH2, ARL4A, ARMC6, ARMCX3, ARPC5L, ASB11, ASB6, ASNS, ASTL, ATAD3A, ATAD3B, ATF3, ATF4, ATF5, ATG101, ATL2, ATP1B3,
ATP2A2, ATP6V0A2, ATP6V0B, ATP6V1B1, ATP6V1C2, ATP7A, ATP8B2, ATXN7L3, AUP1, AXIN1, B3GALT6, B3GAT3, B3GNT2, B4GALT2, B4GALT5, B4GALT7, BAG1, BAG2, BAHD1, BAIAP2, BATF3, BAZ1A, BCAR1, BCAR3, BCL2A1,
BCL2L1, BEND3, BHLHE40, BIN3, BIRC3, BLMH, BLOC1S3, BMP8B, BMS1, BOD1, BOLA2-SMG1P6, BOP1, BRD1, BRD9, BSG, BTBD19, BUD23, BYSL, BZW2, C12orf43, C17orf107, C19orf12, C1orf198, C1orf216, C1orf35,
C1QBP, C1QL4, C21orf91, C3orf80, C4orf50, C8orf33, CA6, CACNB1, CALR, CAMK2B, CAMKK2, CAMSAP1, CARD11, CARM1, CARNMT1, CASKIN1, CBARP, CBX6, CCDC137, CCDC184, CCDC86, CCL20, CCL22, CCL3, CCL3L1,
CCL4, CCNA1, CCND1, CCND2, CCNJ, CCT2, CCT3, CCT4, CCT5, CCT6A, CD151, CD274, CD276, CD320, CD40, CD6, CD63, CDC25A, CDC42SE1, CDCA4, CDK2, CDK4, CDR2, CDV3, CEBPB,
CEBPG, CEBPZ, CELF1, CENPV, CEP170B, CERS6, CFAP157, CFAP20, CGAS, CHAC1, CHAC2, CHD4, CHERP, CHPF2, CHSY1, CHUK, CIAO1, CIAPIN1, CKAP4, CLCF1, CLCN5, CLIP2, CLN6, CLPTM1L, CLTA,
CLUH, CNKSR1, CNN2, CNOT12, CNST, COA4, COA7, COASY, COL5A1, COLGALT1, COMMD5, COPRS, COQ10B, CORO1A, COTL1, CPNE7, CRCP, CREB3L4, CRELD2, CRLS1, CRY1, CSF1, CSH1, CSNK1D, CSNK1E,
CTNS, CTPS1, CTTN, CTU2, CUL4A, CXCL8, CXXC1, CYCS, CYP27A1, CYP27B1, CYP51A1, DBN1, DCAF1, DCAF13, DCAF4, DCTD, DCTN5, DCTPP1, DCUN1D3, DCUN1D4, DCUN1D5, DDI2, DDN, DDX10, DDX19A,
DDX24, DDX27, DDX28, DDX39A, DDX3X, DDX41, DDX47, DDX49, DDX5, DDX51, DDX55, DDX56, DESI2, DEXI, DFFA, DGAT2, DGKI, DHCR24, DHCR7, DHDDS, DHODH, DHX30, DHX33, DHX34, DHX37,
DIMT1, DKC1, DLGAP4, DNAAF2, DNAJA2, DNAJA3, DNAJB11, DNAJB12, DNAJB5, DNAJC11, DNAJC2, DNAJC25, DNAJC5, DNPEP, DOK2, DOK3, DOK7, DOLK, DOT1L, DPH2, DPH3, DR1, DRAM1, DTD2, DUS3L,
DUSP10, DUSP12, DUSP14, DUSP16, DUSP2, DUSP3, DUSP4, DUSP5, DUSP7, DUSP8, DVL1, DYNLL2, E2F4, E2F5, E2F6, EARS2, EBNA1BP2, ECE1, EDEM1, EEF1AKMT4, EEF1E1, EEF2KMT, EFHD2, EGR1, EGR2,
EGR3, EGR4, EHD4, EIF1, EIF2B2, EIF2B3, EIF2B5, EIF2S1, EIF3B, EIF3C, EIF3J, EIF4A1, EIF4A3, EIF4E, EIF4EBP1, EIF4ENIF1, EIF4G1, EIF4H, EIF5AL1, ELMO3, ELOA, ELOVL1, ELP5, EMC1, EMC6,
EMC8, EMD, EMG1, EMP3, ENAH, ENOPH1, ENTHD1, ENTR1, EOLA2, EP400, EPAS1, EPOP, ERICH1, ERO1B, ETF1, ETS2, EXOSC2, EXOSC3, EXOSC4, EXOSC6, EXOSC7, FAAP100, FABP5, FAM120A, FAM131A,
FAM174C, FAM50A, FAM89A, FAR1, FARSA, FASN, FASTKD2, FBRSL1, FBXO31, FBXO41, FBXO45, FDX1, FERMT2, FFAR1, FHOD1, FJX1, FKBP11, FKRP, FLNA, FLT1, FLVCR1, FNDC3B, FOSB, FOSL1, FOSL2,
FOXA1, FOXK2, FSTL3, FTSJ1, FTSJ3, FUBP1, FUBP3, FUT4, FXN, FXR2, FYCO1, G0S2, G3BP1, GAK, GALE, GAR1, GAREM2, GARNL3, GARS1, GART, GATAD2A, GATC, GATD1, GCC1, GCH1,
GCLM, GCNT1, GDF15, GDNF, GEMIN4, GEMIN5, GFM1, GFOD1, GIT1, GJC2, GLI1, GLRX5, GMEB2, GMNN, GMPPB, GNB1L, GNG4, GNL1, GNL2, GNL3, GNL3L, GNPNAT1, GOLGA2, GOLIM4, GOSR2,
GPATCH4, GPD1L, GPR132, GPR137B, GPR153, GPR3, GPR65, GPRASP1, GPRC5A, GPSM1, GPT2, GRAMD1A, GRK6, GRM3, GRPEL1, GRPEL2, GRWD1, GSPT1, GSR, GTF2E1, GTF2H3, GTPBP4, GYPC, H3-3B, HABP4,
HAGHL, HDAC2, HDHD5, HEATR1, HECTD2, HERPUD1, HES4, HIC2, HIRA, HIVEP3, HM13, HMGCR, HMGCS1, HMGXB3, HNRNPA0, HNRNPA3, HNRNPAB, HNRNPF, HNRNPH1, HOMER1, HOOK2, HOXB9, HPDL, HS6ST1, HSD17B12,
HSPA12B, HSPA5, HSPA9, HSPD1, HTR6, HYAL2, HYOU1, IARS1, IBA57, ICAM1, ICAM5, IDH3A, IDI1, IER2, IER3, IFRD1, IFRD2, IFT57, IGSF3, IL21R, IL23A, IL36B, IL36G, IL4I1, IL4R,
ILF3, ILKAP, IMP4, IMPDH1, INAFM2, INF2, ING5, INHBE, INO80, INPP5A, INTS5, IPO4, IPPK, IQSEC1, IRAK1, IRF2BP1, IRF2BP2, IRF8, IRGQ, ISG20L2, ISOC1, ITGA5, ITPKC, ITPR3, ITPRIPL1,
ITPRIPL2, IVNS1ABP, IWS1, JADE2, JAKMIP1, JMJD4, JMJD6, JOSD1, JPT1, JPT2, JRK, JTB, JUN, JUND, KCNC4, KCNH4, KCNH8, KCNJ14, KCNK1, KCNK15, KCNQ4, KCTD12, KCTD13, KCTD15, KDELR2,
KDM4B, KDM6B, KHSRP, KIF21B, KIF26B, KIF7, KIF9, KLC3, KLF16, KLHDC4, KLHL18, KLHL25, KLHL29, KLHL42, KLHL8, KMT2B, KMT2D, KNOP1, KPNA2, KPNA3, KPNA4, KPNA7, KPNB1, KRI1, L3MBTL2,
LARGE2, LARP1, LARP1B, LARP4, LARP4B, LDHB, LDLR, LDLRAD4, LETM1, LHFPL6, LIF, LILRA4, LIMA1, LIMS4, LIN9, LIPG, LMBR1, LMNB2, LOC102724428, LONP1, LPCAT1, LRFN4, LRP12, LRP5, LRP8,
LRRC42, LRRC47, LRRC59, LSG1, LSM1, LSM12, LSR, LTA, LTBR, LTV1, LY6G5B, LYAR, LYLDT1, LZTS1, LZTS3, MACC1, MAFF, MAFG, MAFK, MAGT1, MAIP1, MAK16, MANF, MAP2K1, MAP7D1,
MAPK13, MAPK8IP1, MAPKAPK2, MAPKAPK5, MARK1, MARK3, MARK4, MARS1, MARS2, MAT2A, MATN1, MBD1, MCAM, MCAT, MCOLN2, MCRIP2, MDN1, MED10, MED27, MEPCE, MESD, METRNL, METTL1, METTL13, METTL16,
METTL2A, METTL2B, MEX3A, MFN2, MFNG, MFSD12, MFSD2A, MGLL, MICAL2, MICAL3, MID1IP1, MIER2, MIOS, MISO1, MIURF, MLEC, MLF2, MLLT1, MLXIP, MLXIPL, MMP1, MNT, MREG, MRM1, MRM3,
MRPL17, MRPL20, MRPL46, MRPL47, MRPL55, MRPL58, MRPS17, MRPS2, MRPS23, MRPS30, MRPS34, MRPS7, MRTO4, MSMO1, MSTO1, MTA1, MTERF3, MTFP1, MTFR1, MTG2, MTHFD1L, MTHFD2, MTPAP, MUC13, MUCL3,
MUL1, MYBBP1A, MYC, MYCBP2, MYO19, MYRF, NAA10, NAA15, NAA20, NAB2, NACC1, NACC2, NAF1, NANP, NANS, NAP1L5, NARS1, NAT8, NBPF26, NBPF8, NCR3LG1, NCS1, NDEL1, NDFIP2, NDST1,
NDUFAF4, NDUFV3, NECAP1, NECTIN2, NEIL2, NELFA, NETO1, NETO2, NFKB1, NFKB2, NFKBIA, NFKBIB, NFKBID, NFKBIE, NFKBIZ, NGDN, NGRN, NHSL1, NIFK, NINJ1, NIP7, NIPAL4, NKX3-1, NLE1, NME1,
NOAZFP, NOB1, NOC2L, NOCT, NOL11, NOL6, NOLC1, NOM1, NOMO2, NOP14, NOP16, NOP2, NOP56, NPLOC4, NPR1, NR1D1, NR2C2AP, NR4A1, NR4A3, NRARP, NRF1, NRROS, NSDHL, NSMCE3, NSMF,
NSUN2, NT5C3B, NT5DC3, NUDCD1, NUDT16, NUDT19, NUDT4B, NUFIP1, NUMBL, NUP160, NUP188, NUP35, NUP42, NUP93, NUP98, NUS1, NXF1, NXT1, OBSCN, OCSTAMP, ODF2, OGFOD1, OPA3, ORAI1, OSGIN1,
OSGIN2, OSTM1, OTUD6B, OTUD7B, OTULIN, OXGR1, OXNAD1, PA2G4, PACC1, PACRGL, PAG1, PAK1IP1, PAM16, PARL, PARS2, PBX4, PCBP1, PCBP4, PDCD1, PDCD11, PDCD2L, PDE12, PDGFA, PDIA3, PDIA4,
PDIA5, PDIA6, PDLIM7, PDP2, PDRG1, PDSS1, PEA15, PELO, PELP1, PER1, PER2, PER3, PES1, PEX10, PEX5, PFAS, PFDN2, PFKFB3, PFKP, PGAM5, PGM2, PHACTR1, PHF5A, PHLDA1, PHLDA2,
PHRF1, PI4K2A, PIEZO1, PIK3R1, PIM3, PINX1, PIP4K2C, PIP5KL1, PITHD1, PITPNA, PKDCC, PLAGL2, PLAUR, PLD6, PLEKHG2, PLEKHH3, PLEKHO1, PLIN4, PLK3, PLPPR2, PLXNA1, PMM2, PMPCA, PNO1, PNPO,
PNPT1, POFUT1, POLE3, POLR1A, POLR1B, POLR1D, POLR1F, POLR1G, POLR1H, POLR3B, POLR3D, POLR3E, POLR3G, POLR3H, POLR3K, POM121, POM121C, POP7, POTEF, POU2F3, PPAN-P2RY11, PPARGC1B, PPIF, PPM1G, PPP1R14B,
PPP1R15A, PPP1R15B, PPRC1, PPY, PRAG1, PRCC, PRDX1, PRELID1, PRICKLE3, PRKAR1B, PRKCD, PRMT1, PRMT3, PRMT5, PRMT6, PRPF19, PRPF38B, PRPF4, PRR5, PRR7, PRRC1, PRXL2B, PSAT1, PSMC4, PSMD11,
PSMD3, PSME3, PSMG1, PSMG4, PTBP1, PTCD1, PTGS2, PTP4A3, PTPN6, PTPN7, PTRH2, PTS, PUF60, PUM3, PUS1, PUS7, PUSL1, PWP2, PXDC1, PYCR1, PYCR3, PYDC1, PYDC5, QPCT, QPCTL,
QSOX2, QTRT2, R3HDM4, RAB2A, RAB3IP, RABGGTB, RALGDS, RANBP1, RAPGEF1, RAPGEFL1, RARA, RARS1, RBFA, RBM12, RBM15B, RBM18, RBM19, RBM28, RBM3, RBPMS2, RCC1, RCC2, RCE1, RCL1, RDH11,
RDH14, REL, RELA, RELB, RER1, RFK, RFLNB, RFT1, RFTN1, RGCC, RGMB, RGS1, RGS16, RHEB, RHOB, RHOG, RILPL2, RIOK1, RIOX1, RIOX2, RMDN3, RNASEH1, RNASEH2A, RND3, RNF126,
RNF41, RNF6, RNPS1, RPE, RPF2, RPIA, RPL7L1, RPN1, RPP25, RPP38, RPUSD1, RPUSD2, RPUSD4, RRN3, RRP12, RRP15, RRP1B, RRP36, RRP7A, RRP9, RRS1, RTCB, RTKN, RTL10, RUBCN,
RUVBL1, SACK1G, SAMD4B, SAPCD2, SAR1B, SARS1, SAT2, SCAF1, SCAMP3, SCARF1, SCD, SCLY, SCMH1, SCN1B, SCO1, SCO2, SDC4, SDE2, SDF4, SEC14L3, SEC16A, SEC23B, SEC24A, SEC61A1, SEH1L,
SELENOI, SELENOK, SEMA6A, SENP3, SERP1, SERPINB9, SESN2, SETD4, SETD7, SETMAR, SF1, SF3B4, SFPQ, SFSWAP, SFXN2, SH2B3, SH2D2A, SH2D3A, SH2D5, SH3BP2, SH3PXD2B, SH3RF1, SHC1, SHISA8, SHQ1,
SIAH2, SIGMAR1, SIRAL1, SIRPA, SIRT7, SKI, SLAIN1, SLAMF1, SLAMF7, SLC10A3, SLC16A1, SLC16A10, SLC16A3, SLC16A9, SLC17A5, SLC17A8, SLC17A9, SLC19A1, SLC19A2, SLC1A5, SLC20A2, SLC25A13, SLC25A17, SLC25A19, SLC25A21,
SLC25A22, SLC25A25, SLC25A29, SLC25A32, SLC25A33, SLC25A37, SLC25A38, SLC27A2, SLC29A2, SLC29A4, SLC2A3, SLC2A4, SLC31A1, SLC35B1, SLC35C1, SLC35E1, SLC35F2, SLC35G1, SLC35G2, SLC37A2, SLC38A12, SLC38A5, SLC39A14, SLC39A6, SLC39A7,
SLC3A2, SLC43A1, SLC43A3, SLC45A4, SLC4A4, SLC4A7, SLC50A1, SLC52A2, SLC5A6, SLC61A1, SLC66A2, SLC6A6, SLC6A9, SLC71A1, SLC71A2, SLC7A1, SLC7A11, SLC7A5, SLCO4A1, SLX9, SMIM12, SMIM13, SMIM15, SMIM44, SMYD5,
SNAPC1, SNAPC4, SNRNP25, SNRNP40, SNU13, SNX8, SOAT2, SOCS3, SOCS4, SON, SOX12, SOX7, SOX9, SP2, SPAG7, SPATA2L, SPHK1, SPI1, SPIB, SPOUT1, SPPL2A, SPRED1, SPRING1, SPRR2G, SPRY4,
SPSB1, SPTSSA, SQLE, SQSTM1, SRC, SREBF1, SRF, SRFBP1, SRI, SRMS, SRP19, SRPRA, SRPRB, SRRM5, SRRT, SRSF1, SRSF2, SRSF5, SRSF7, SRXN1, SS18L2, SSBP4, STAT5B, STC2, STEAP3,
STIP1, STK38L, STK40, STRIP1, STRN4, STUM, STX11, STX1A, SUPT5H, SURF2, SURF4, SURF6, SYNCRIP, SYNGR2, SYNGR3, SYT5, SZRD1, TAF13, TAF1A, TAF1C, TAF5L, TAGAP, TAMALIN, TAS1R2, TASOR2,
TATDN2, TBC1D24, TBC1D4, TBL2, TCF20, TCOF1, TCTN3, TDG, TEF, TENT4A, TERF2IP, TESK1, TET2, TEX10, TFAP4, TFIP11, TFPI2, TGFB1, TGFBRAP1, TGIF2, THOC6, THUMPD2, TIMCC, TIMM17A, TIMM22,
TIMM23, TIMM23B, TIMM44, TIMM50, TIMM8A, TIPIN, TJAP1, TLCD1, TLCD3A, TLE3, TLNRD1, TM4SF19, TMC8, TMEM109, TMEM120B, TMEM132A, TMEM147, TMEM150A, TMEM165, TMEM181, TMEM184B, TMEM185B, TMEM192, TMEM201, TMEM208,
TMEM214, TMEM217, TMEM222, TMEM231, TMEM267, TMEM33, TMEM38B, TMEM39A, TMEM41A, TMEM52, TMEM64, TMEM88, TMEM9B, TNF, TNFAIP3, TNFAIP8, TNFRSF10A, TNFRSF10B, TNFRSF18, TNFRSF1B, TNFRSF21, TNFRSF4, TNFRSF9, TNFSF14, TNFSF9,
TNIP2, TNPO2, TOE1, TOLLIP, TOMM34, TOMM40, TOMM5, TOR3A, TP53RK, TPM4, TPST2, TRAF1, TRAF3, TRAF4, TRAP1, TRAPPC4, TRIB1, TRIB3, TRIM27, TRIM65, TRIP10, TRIP6, TRMT10C, TRMT2A, TRMT44,
TRMT6, TRMT61A, TRMT61B, TRMU, TRPV3, TSC22D2, TSEN2, TSEN54, TSLIG3A, TSPOAP1, TSPYL5, TSR1, TTC39A, TTC4, TTL, TTLL12, TTLL4, TTYH2, TTYH3, TUBA1B, TUBA1C, TUBA8, TUBB2A, TUBB2B, TUBB4B,
TUBB6, TUBE1, TUSC2, TVP23B, TVP23C-CDRT4, TWNK, TWSG1, TXLNG, TXNDC5, TXNRD1, TYW1, U2AF1, U2AF2, UAP1, UBALD1, UBAP2, UBAP2L, UBE2G2, UBE2J2, UBE2M, UBE2S, UBE3C, UBIAD1, UBQLN2, UBQLN4,
UBTF, UCHL3, UCK2, UGCG, ULBP2, UMPS, UNC50, UPP1, UQCC4, URB1, URB2, USP14, USP36, USP48, UTP14A, UTP15, UTP18, UTP20, UTP4, UTP6, VASP, VEGFA, VEZT, VKORC1L1, VLDLR,
VMP1, VPS18, VPS37B, VSIG2, WAPL, WARS1, WDR1, WDR12, WDR3, WDR36, WDR43, WDR46, WDR5, WDR55, WDR74, WDR75, WDR77, WDR82, WDR89, WWC1, XBP1, XCL1, XCL2, XIRP1, XPNPEP1,
XPO4, XPO5, XPOT, XYLB, XYLT1, YARS1, YARS2, YBX3, YIF1A, YKT6, YRDC, YTHDF1, YWHAG, ZBED4, ZBTB11, ZBTB21, ZBTB32, ZBTB49, ZBTB7A, ZBTB9, ZC3H12C, ZC3H7B, ZCCHC10, ZDHHC9, ZFP36,
ZFP36L1, ZHX3, ZMIZ1, ZMPSTE24, ZMYND19, ZNF124, ZNF143, ZNF202, ZNF26, ZNF263, ZNF324, ZNF485, ZNF512B, ZNF574, ZNF584, ZNF587B, ZNF593, ZNF598, ZNF641, ZNF696, ZNF778, ZNF783, ZNF787, ZNF800, ZNFX1,
ZNG1B, ZNG1C, ZNG1F, ZNHIT6, ZNRF3, ZSWIM6, ZYX
